SA-244466
Homo sapiens, Enrichr library LINCS L1000 Chem Pert Consensus Sigs

Set type: genes differentially expressed after treatment with a drug or compound
Resource: https://maayanlab.cloud/sigcom-lincs/#/Download

Up-regulated or higher (242):
CCR2, MPC2, CFI, INHBA, KDM5D, APOD, AREG, S100A6, PRDX2, MICAL2, CDS1, ARPP19, MAP7, GLIPR1, RGCC, TGFBI, SPOCK2, GREB1, SORBS1, THBS1, MMP7, ID1, PTGER2, MRPL15, TACSTD2,
PSMB6, UFC1, AQP1, GALNT7, ADIRF, HNMT, SOX9, TPPP3, KLK3, CSGALNACT1, ITPRID2, MLH1, PDGFC, AOC1, CD1E, SPTSSA, CREB3L2, RNF167, EIF5A, CHCHD3, PHKA1, HBD, ENG, ATP1B3, CXCL14,
MID1IP1, IRF8, EFEMP1, WDR7, KCNN4, IGF1, IL27RA, PLA2G2A, TCIM, SLC2A10, AP2M1, NFATC3, MYH11, GUCY1A1, AGTR1, AMMECR1, PGC, CRYM, CSRP1, TSC22D1, SLC22A4, AZGP1, TSPAN1, FHL1, MYH10,
LGALS2, CHST2, ARHGEF3, CDC42EP3, PDLIM4, ANPEP, GNAS, CFB, MGP, ERAP2, OPN3, TKTL1, MT1M, ACTG2, MOXD1, CTSC, ZCCHC2, KIFC1, TNC, CD2, DIRAS3, CDC25B, SSX2IP, DMBT1, PPP3CA,
TAPBP, MSMB, CUTA, CNN1, HBB, FRZB, MAP3K5, CPM, GABRP, MT1F, ODC1, SOCS2, TMSB15A, STEAP3, DES, SLN, CNN3, SLC44A4, NETO2, CEACAM1, WLS, MSLN, HSD11B2, C5, IGFBP5,
REXO2, ZBTB16, DNMT1, CDKN2A, DPP4, NUDT9, SLC25A5, ACTC1, SAMHD1, RIN2, NCALD, FLNA, FXYD3, TGM2, ST6GAL1, RPF1, MT1E, MT1G, TCF4, NRGN, FILIP1L, CCNB2, CXCL12, DNAJC1, ACAT1,
FGL2, MAGEF1, TLK2, RAP1GDS1, ITGA7, HLA-DPA1, SCG5, GSTT2, DKK3, MAOB, DIXDC1, PLCB1, PTPRO, MYBPC1, CD320, LPAR6, MAN2A1, PLPP3, SIRPA, NEK2, ACP5, ITGA6, HIRA, PSMD2, SCRG1,
SLC30A1, PRUNE2, AHSP, AQP3, RPS4Y1, DCAF6, EIF1AY, DNAJC7, DDX3Y, GYG1, EPCAM, PEX6, NDUFB5, MEX3D, IVNS1ABP, KIT, LXN, LPL, NID1, RNASE6, LTF, NES, PDZK1IP1, ELOVL5, NRP1,
GLRX2, ADD2, LRIG1, LYZ, SFRP1, TMEM158, CD59, A2M, HLA-DRA, CX3CL1, USP13, QPRT, PLN, PPOX, CLEC10A, PDZRN3, TARP, CDC20, RGS4, KLK2, NEDD9, RAD23B, MPZL2, MEIS2, CYTIP,
GRIA2, SRGN, PICALM, NAV2, HMGA1, MT1X, CD1B, CHRDL1, RRS1, ID4, PDE2A, RHOBTB3, CORO1C, GATM, NPY1R, ZFP36L2, C3

Down-regulated or lower (243):
ABLIM1 ACKR3 ACYP1 ADA ADM AEBP1 AGTPBP1 AIM2 AKR1B10 AKR1C1 AKR1C2 AKR1C3 ALDH1A1 ALG13 AMPH ANKRD46 APOBEC3A ARHGAP32 ASNS ASS1 ATF3 ATG14 ATP6V1D AUTS2 B4GALT6
BASP1 BATF3 BCL2A1 BIK BLNK CA12 CASP3 CCL20 CDH3 CDKN1A CERS6 CHEK1 CILP CLTB COL11A1 COL5A1 COL5A2 COMP COX6C COXFA4L2 CPSF4 CRABP1 CRISPLD2 CSTA CTNNAL1
CTNND1 CXCL1 CXCL10 CXCL5 CXCL8 DDIT4 DDX42 DHRS2 DNTTIP2 EBI3 EIF1AX EPHX1 FA2H FNBP1 FUCA1 GALNT1 GAS2 GCH1 GCLM GLS GOLGA8A GPR137B GPX2 GRAMD1B HACD3
HAL HBS1L HMGCS1 HMOX1 HNRNPH1 HOXA5 HOXC10 HOXC6 HSDL2 HSF2 HSPA4L HYOU1 ICAM1 IDI1 IFNGR1 IGFBP2 IMPA1 INSR IREB2 IRF4 IRX5 ITGAV JUP KDM6A KRR1
LAT2 LGMN LIMA1 LOXL2 LRRC15 LY6D LYN MARCKS MBP MCTP1 MDFIC ME1 MFAP2 MMP1 MMP10 MMP13 MMP3 MORC4 MS4A1 MTCL1 MXRA5 MXRA7 MYCL NAMPT NAP1L2
NAP1L3 NID2 NOTCH2NLA NR2C1 NRN1 NSG1 NYNRIN OPHN1 PAPOLA PAQR3 PARP2 PAX5 PCDH17 PDCD4 PDE10A PEG10 PEG3 PELI2 PERP PFKFB3 PFN2 PGF PHLDA2 PI3 PIK3C3
PLAC8 PLAG1 PLCG2 PLEK PLS3 POLR2K POU2AF1 PPFIBP2 PTER PTGES PVALB RAB38 RABGAP1L RADX RCN1 RECQL REEP5 RGS13 RGS16 RHOB RIPOR2 RNF128 RORA RPAP3 RPIA
RWDD3 S100A12 SAR1A SC5D SCGB2A1 SCML2 SDHAF3 SELENOP SENP6 SERPINB1 SERPINB3 SERPINB4 SHMT2 SLC39A8 SLC75A1 SLC7A11 SMC1A SNAPC1 SNX11 SNX7 SORL1 SPATA20 SPINK1 SPON1 SRPX2
STK17A STK26 STXBP2 SYNE1 TANK TBC1D9B TCEA2 TCN1 TIMM22 TMBIM6 TMEM106C TMEM267 TNFAIP6 TNFRSF10B TNIP1 TOB1 TOX TPD52 TRIB3 TSPAN6 TSPO TTC9 TUBB2A TUBB2B TYRP1
UBA1 UPF3B UPP1 USP9X WSB1 WT1 YWHAE ZBTB10 ZBTB18 ZNF117 ZNF195 ZNF423 ZNF43 ZNF544 ZNF586 ZNF587 ZNF91 ZSCAN18
